Gene set: CPC006 VCAP 24H-importazole-60.0
Species: Homo sapiens
Database: Enrichr library LINCS L1000 Chem Pert
Set type: genes differentially expressed after treatment with a drug or compound
Resource: https://clue.io/

Up-regulated or higher (102):
- PLXNA1 (plexin A1)
- CNKSR1 (connector enhancer of kinase suppressor of Ras 1)
- APMAP (adipocyte plasma membrane associated protein)
- CCL25 (C-C motif chemokine ligand 25)
- AASS (aminoadipate-semialdehyde synthase)
- RPA1 (replication protein A1)
- ARHGAP12 (Rho GTPase activating protein 12)
- CYP51A1 (cytochrome P450 family 51 subfamily A member 1)
- TRIM13 (tripartite motif containing 13)
- TBC1D1 (TBC1 domain family member 1)
- JPT2 (Jupiter microtubule associated homolog 2)
- ZWINT (ZW10 interacting kinetochore protein)
- FBXO42 (F-box protein 42)
- ADH5 (alcohol dehydrogenase 5 (class III), chi polypeptide)
- CAPN10 (calpain 10)
- FBXO9 (F-box protein 9)
- CALD1 (caldesmon 1)
- PLPBP (pyridoxal phosphate binding protein)
- CNPPD1 (cyclin Pas1/PHO80 domain containing 1)
- PLXDC1 (plexin domain containing 1)
- SPPL2B (signal peptide peptidase like 2B)
- ARHGAP26 (Rho GTPase activating protein 26)
- NQO2 (N-ribosyldihydronicotinamide:quinone dehydrogenase 2)
- MRPS16 (mitochondrial ribosomal protein S16)
- TAX1BP1 (Tax1 binding protein 1)
- MPC2 (mitochondrial pyruvate carrier 2)
- GULP1 (GULP PTB domain containing engulfment adaptor 1)
- SORBS3 (sorbin and SH3 domain containing 3)
- DPT (dermatopontin)
- DSG2 (desmoglein 2)
- DYNC1LI1 (dynein cytoplasmic 1 light intermediate chain 1)
- CARD8 (caspase recruitment domain family member 8)
- NPEPL1 (aminopeptidase like 1)
- BEX4 (brain expressed X-linked 4)
- PAX4 (paired box 4)
- EDA2R (ectodysplasin A2 receptor)
- ACSL1 (acyl-CoA synthetase long chain family member 1)
- GTF2F1 (general transcription factor IIF subunit 1)
- ZXDC (ZXD family zinc finger C)
- HIGD2A (HIG1 hypoxia inducible domain family member 2A)
- SYK (spleen associated tyrosine kinase)
- LOXL1 (lysyl oxidase like 1)
- ZXDB (zinc finger X-linked duplicated B)
- RREB1 (ras responsive element binding protein 1)
- CBLL1 (Cbl proto-oncogene like 1)
- WFDC8 (WAP four-disulfide core domain 8)
- EIF3B (eukaryotic translation initiation factor 3 subunit B)
- CDKN2A (cyclin dependent kinase inhibitor 2A)
- KDM4A (lysine demethylase 4A)
- NPY (neuropeptide Y)
- CAT (catalase)
- AQP1 (aquaporin 1 (Colton blood group))
- HSPA1L (heat shock protein family A (Hsp70) member 1 like)
- GSTA3 (glutathione S-transferase alpha 3)
- RPL18 (ribosomal protein L18)
- ADAMTS8 (ADAM metallopeptidase with thrombospondin type 1 motif 8)
- KCNJ12 (potassium inwardly rectifying channel subfamily J member 12)
- HTR5A (5-hydroxytryptamine receptor 5A)
- SSTR3 (somatostatin receptor 3)
- FSD1 (fibronectin type III and SPRY domain containing 1)
- RFX1 (regulatory factor X1)
- KAZN (kazrin, periplakin interacting protein)
- KCNQ1 (potassium voltage-gated channel subfamily Q member 1)
- SPAG7 (sperm associated antigen 7)
- HIGD1B (HIG1 hypoxia inducible domain family member 1B)
- DYRK2 (dual specificity tyrosine phosphorylation regulated kinase 2)
- NR0B2 (nuclear receptor subfamily 0 group B member 2)
- RNASEH2A (ribonuclease H2 subunit A)
- ALDH1L1 (aldehyde dehydrogenase 1 family member L1)
- HSD17B11 (hydroxysteroid 17-beta dehydrogenase 11)
- COIL (coilin)
- HNRNPA3 (heterogeneous nuclear ribonucleoprotein A3)
- HIP1R (huntingtin interacting protein 1 related)
- ANP32A (acidic nuclear phosphoprotein 32 family member A)
- GRIK1 (glutamate ionotropic receptor kainate type subunit 1)
- ITGBL1 (integrin subunit beta like 1)
- GHR (growth hormone receptor)
- DICER1 (dicer 1, ribonuclease III)
- ADCY3 (adenylate cyclase 3)
- CCKAR (cholecystokinin A receptor)
- LSM14A (LSM14A mRNA processing body assembly factor)
- PPP1CC (protein phosphatase 1 catalytic subunit gamma)
- RBM15B (RNA binding motif protein 15B)
- SLC30A10 (solute carrier family 30 member 10)
- PKP3 (plakophilin 3)
- ATF2 (activating transcription factor 2)
- NOP14-AS1 (NOP14 antisense RNA 1)
- COX7B (cytochrome c oxidase subunit 7B)
- ARHGEF10 (Rho guanine nucleotide exchange factor 10)
- CRBN (cereblon)
- ICAM3 (intercellular adhesion molecule 3)
- JUN (Jun proto-oncogene, AP-1 transcription factor subunit)
- DDIT4 (DNA damage inducible transcript 4)
- QKI (QKI, KH domain containing RNA binding)
- DDB1 (damage specific DNA binding protein 1)
- CASP1 (caspase 1)
- MVB12B (multivesicular body subunit 12B)
- SCAMP4 (secretory carrier membrane protein 4)
- SLC3A2 (solute carrier family 3 member 2)
- NPHP4 (nephrocystin 4)
- CTF1 (cardiotrophin 1)
- ERG (ETS transcription factor ERG)

Down-regulated or lower (135):
AAK1 ABCC8 ACOT7 ACOT9 ACSL5 ADAM3A ADAMTS2 ADD3 ADGRB1 ADGRB3 ADRB2 ADSL AGFG1 AGK AGPAT5 AGRN AKR1C1 AKTIP AMH ANKRD36BP2 APOBEC3C ARHGAP29 ARL4A ARMH3 ATF7IP
ATP2C1 ATP7A BAHD1 BCKDHB BHMT2 BID BTN3A1 CACFD1 CAPNS1 CATSPERZ CBLB CBX8 CCNP CD47 CDC42 CENPC CENPE CER1 CHD7 CLIC4 CLPTM1 CLSTN1 CNIH1 CUL3 CYB5B
CYP1A1 DAXX DENND3 DGCR5 DICER1 DOK2 DOK4 DRD3 EFCAB14 EGR1 ELOVL1 EML3 ESRRA EXTL1 FBN1 FBXL18 FGFR2 FNDC8 FOXD2 FPR1 FUT6 GAR1 GATA2 GCAT GFI1B
GFRA2 GJB5 GNS GUK1 GYG2 HAO1 HAO2 HFE HGF HMGCS1 HNRNPL HR44 IGSF3 INTS3 ITGB4 ITGB5 LAGE3 LHFPL6 MAP2K7 MAPK9 ME2 MTFR1 NALF2 NET1 NIBAN1
NPC1 NPY4R NRIP1 OPLAH PAK4 PDHX PIP4K2B PLEKHJ1 POU2F1 PPID PRKACA QTMAN RNH1 RRP12 SBSPON SEC61A2 SESN1 SMNDC1 SPTAN1 STAT5B STK25 STXBP1 TAF1 TARBP1 TENT4A
TFDP1 TMEM242 UBE3C UFM1 VPS51 ZMYM2 ZNF10 ZNF821 ZNF83 ZNF862
